Gene set: LJP006 MCF7 24H-palbociclib-10
Species: Homo sapiens
Database: Enrichr library LINCS L1000 Chem Pert
Set type: genes differentially expressed after treatment with a drug or compound
Resource: https://clue.io/

Up-regulated or higher (42):
- LXN (latexin)
- CFD (complement factor D)
- APOD (apolipoprotein D)
- RARRES1 (retinoic acid receptor responder 1)
- MXRA5 (matrix remodeling associated 5)
- TGM2 (transglutaminase 2)
- MXI1 (MAX interactor 1, dimerization protein)
- TPM2 (tropomyosin 2)
- SNAP25 (synaptosome associated protein 25)
- LDOC1 (LDOC1 regulator of NFKB signaling)
- CFB (complement factor B)
- COL4A5 (collagen type IV alpha 5 chain)
- SEMA3C (semaphorin 3C)
- GUSBP3 (GUSB pseudogene 3)
- LAMB3 (laminin subunit beta 3)
- ACKR3 (atypical chemokine receptor 3)
- CCND1 (cyclin D1)
- GOLGA8B (golgin A8 family member B)
- KYNU (kynureninase)
- DYNLT3 (dynein light chain Tctex-type 3)
- TBC1D9B (TBC1 domain family member 9B)
- THAP11 (THAP domain containing 11)
- AXL (AXL receptor tyrosine kinase)
- AKR1C3 (aldo-keto reductase family 1 member C3)
- TM4SF1 (transmembrane 4 L six family member 1)
- ASPH (aspartate beta-hydroxylase)
- ROBO1 (roundabout guidance receptor 1)
- SERPINA3 (serpin family A member 3)
- FOS (Fos proto-oncogene, AP-1 transcription factor subunit)
- TRAF5 (TNF receptor associated factor 5)
- TNFAIP2 (TNF alpha induced protein 2)
- DUSP1 (dual specificity phosphatase 1)
- SYT1 (synaptotagmin 1)
- MEIS1 (Meis homeobox 1)
- RHOQ (ras homolog family member Q)
- RFX5 (regulatory factor X5)
- TARBP1 (tRNA guanosine 2 -O-methyltransferase TARBP1)
- H2AC6 (H2A clustered histone 6)
- TNFSF10 (TNF superfamily member 10)
- YPEL5 (yippee like 5)
- CXCL5 (C-X-C motif chemokine ligand 5)
- WDR45 (WD repeat domain 45)

Down-regulated or lower (127):
ANP32E, ASF1B, ASPM, ATAD2, AURKA, BARD1, BIRC5, BRCA1, BUB1, CCNA2, CCNB2, CCNE2, CDC20, CDC25A, CDC42, CDC45, CDC6, CDCA4, CDK1, CENPA, CENPF, CENPM, CENPU, CEP55, CIT,
CKS1B, CST7, DHFR, DLGAP5, DLK1, DNAJC9, DTL, E2F2, ELANE, ENPP2, ESPL1, EXO1, FANCI, FEN1, FGFR3, FOXM1, FYN, GINS1, GINS2, GTSE1, H2AX, H4C3, HJURP, HMGB2, HMGB3,
HMMR, IGFBP5, KIF11, KIF14, KIF15, KIF18B, KIF4A, KIFC1, LAP3, LBR, LIG1, LMNB1, MAD2L1, MCM10, MCM2, MCM4, MCM5, MCM6, MCM7, MKI67, MMP9, MPO, MYBL2, NCAPG, NCAPG2,
NCAPH, NDC80, NEIL3, NEK2, NID1, NSD2, NUSAP1, PARP2, PBK, PCLAF, PCNA, PLK1, PRC1, PRIM1, PSIP1, PTTG1, RACGAP1, RAD23B, RAD51, RAD51AP1, RBBP8, RFC2, RNASEH2A, RNF167, RRM1,
RRM2, SERPINA1, SLBP, SLC7A11, SMC2, SMC4, SPAG5, SPC25, STMN1, SUV39H1, TACC3, TIMELESS, TK1, TMPO, TMSB15A, TOP2A, TPX2, TRIP13, TRMT5, TTK, TYMS, UBE2C, UBE2S, USP1, VRK1,
YKT6, ZWINT
